K562 ALISERTIB 100NM 24H
Homo sapiens, Enrichr library Sciplex Drug Perturbation Signatures 2025

Set type: genes differentially expressed after treatment with a drug or compound
Resource: https://jaspar.elixir.no/

Up-regulated or higher (499):
SUMF2, ASAP1, LMAN1, CAB39, NFIA, PKM, CPEB4, NAV1, BCORL1, QPRT, RTTN, RTF1, GPAT3, ACSM3, XPO7, NDC80, TES, ELF2, ARHGAP11B, NEDD4, BACH2, AHI1, SNX13, KAZN, RAB11A,
PSMA3, CPED1, RSL1D1, NUDT4, MPZ, SORBS1, FBXW7, RABL6, TEX15, HDAC9, TRPV2, USP9X, LRP12, FUS, RBM39, ATL2, RPL37A, DMAP1, SLC9A8, PARP12, TIMM17A, EHBP1, KAT6A, FANCA, H2AC6,
SUMF1, RHAG, FGF13, MFSD8, DENND4C, FNBP1, PNISR, BICD1, SCAF8, STRN3, VKORC1L1, MBNL2, SCG5, CDC5L, MARCHF6, HMGCS1, WDR33, STIM1, HEATR5B, MINDY2, SMYD2, SRPK2, SLC2A1, HMMR, KMT2E,
MYBL2, PPP2R5C, ZC3H7B, BSG, ARHGEF3, TOP2B, ARPC2, RNF11, STON2, MAGED1, CEP350, SLC35F2, CTSB, AP1S2, PITPNB, RAD51B, NDUFV3, SFMBT2, SLC3A2, PDE3B, CALN1, VPS29, ATP11A, KDM3B, GNAI2,
AMBRA1, TMED10, CENPF, VARS1, MKLN1, AP3B1, RNF24, DLC1, PRKN, PPP2CB, TOP6BL, KCNT2, IRF3, PRUNE1, NPEPPS, CFDP1, GPR107, THOC1, RAB27A, LAPTM4B, NSD2, CCDC82, LMNA, CRPPA, VIRMA,
DEPDC5, SERP1, RPS6KC1, TSEN2, H3-3B, GAB2, DMWD, ZFPM2, FBXO34, NDE1, PEAK1, PSMB2, AGAP1, FAU, ZNF609, NCOA3, MPV17, CDK6, PRKRIP1, ADNP, RPAP2, LDHA, LIMD1, TFPI, IDH1,
FARS2, FYB1, TMBIM6, MYO3B, IMMP2L, ARID1A, OARD1, PTK2B, LDLRAD3, ANXA1, CILP, BAZ2B, TMEM245, PHB2, SQLE, CCM2, UBTF, BIRC5, NMNAT3, TAPT1, ASPM, PCMT1, COPS3, SPPL2A, CLIP2,
ARHGAP24, DYNC2I1, STAU2, CLYBL, COG5, R3HDM2, KIF2A, CHML, ANAPC16, UQCC1, EXOC6, ABHD2, IKZF1, RUNX1, SSBP3, CDC25C, ANKIB1, RSBN1, GDI2, KSR1, PRPSAP1, SCN9A, SLC16A1, LMBR1, UBP1,
KDM6A, GTF2F2, UBR3, GNAQ, TMEM165, GLCCI1, FHIT, ST7L, SLC44A5, ABI1, BCAT1, ELK4, SF3B1, ATG5, KIAA1958, FLNC, ATP6V1C1, NCAM2, SDCCAG8, SBNO1, SND1, HBG1, HUWE1, PPP2R2A, PRKCA,
CDK13, TBC1D5, ICE2, AFF1, GRM7, CREB1, MICU1, ELOVL6, CATSPERB, USP4, PHF3, CDK17, AGAP3, PSMA7, PRELID2, MAPK8, GSPT1, SNX9, DARS1, CLNS1A, NUMA1, SLC25A21, TOP2A, APOLD1, PIK3CB,
HMG20A, INVS, RAB11FIP3, KEL, CAPN7, METTL15, UPF3A, TAX1BP1, TAB2, TMEM217, PCNT, WNT5B, YIPF5, NVL, ZMYND8, ATRX, DYRK1A, VPS41, PLEC, MEIS2, CNTN5, ELL2, CCT4, CTNNB1, ERBIN,
ENO1, RNF216, STEAP1B, PIP4K2A, HLCS, RPS12, ZC3HAV1, SP3, GATA2, DENND1B, SLCO2B1, HIP1, GOLM2, KRT19, ACTR3C, NONO, NOL4L, RNF4, EIF4B, SNX29, CHD9, LCORL, PPARD, TET3, PCSK6,
IWS1, FXYD5, CENPE, PDS5B, JMJD1C, TRIM24, FLOT2, RBM4, XKR3, SLC25A37, FIRRM, BABAM2, DCAF7, ARIH1, MAX, RNF130, ANKS1A, WDR70, PACS1, NBEAL1, AHCYL2, ASH2L, CBFA2T2, ZFP36L1, RCOR1,
FAM53C, ZSWIM3, STK24, RREB1, ZNF789, MIPOL1, GLYR1, MIS18BP1, WASL, ACSL3, GSTP1, ZMIZ1, CMC1, ZNF846, ADNP2, LRRC58, CCDC6, CCDC57, YWHAG, TANGO2, PMM2, TMEM108, IL16, KIF4A, XRRA1,
CUX1, FAM178B, EVI5, PPP2R5E, SPAG9, NIBAN1, MAD1L1, AOPEP, HERC1, DAZAP2, ATAD2, STMN1, RPL31, MAML2, PIP5K1C, OGA, RHOBTB3, TPX2, CRADD, GSE1, ATXN7L1, ASAH1, GPHN, EIF2AK1, ERV3-1,
MUSK, ENSA, IARS1, MICAL2, DECR1, TRANK1, SUSD1, ATP5PB, TMEM123, ARFGEF1, TNRC6B, CMIP, POLR2A, RBM20, RPLP1, ELP4, BMP2K, MYLIP, ZNF251, AKAP1, CREB5, FKBP14, ZMYM2, SCLT1, UBE2K,
MARK4, CNOT4, VMP1, GIGYF2, EIF4G2, RPL32, CPSF1, NEMF, ST3GAL2, BRIP1, IQGAP2, MACROH2A1, MAVS, KIF13A, PI4KA, RBM41, MYO18B, IKBKB, TRAM2, VPS39, FBXL17, NUCKS1, MARF1, RYBP, MAP4K5,
RAB40C, RCSD1, CLEC16A, SMAD3, DOCK8, ACBD3, INTS6L, ZNF124, DCTN4, REPS1, TNRC18, UBAC2, MCPH1, SPG7, MAN1A1, ZNF3, CDC27, STX12, NSD3, INTS2, ZFAND6, RIOK1, SAMD4A, MAPK1, CNKSR3,
RNF111, PRKCSH, H4C8, IGF2BP3, BLTP1, SLC35F3, CYRIB, WRN, LMNB1, MRTO4, UNC13D, NCOA6, TGFBR3, GTF2I, SNX14, SMC4, PHF14, MARCHF3, RPL6, SH3GL3, ZNF24, IL12RB2, UBE2H, SREBF2, ACVR1,
RPS29, WDR59, AGO2, TCAF1, PIK3CA, UTRN, WDPCP, STXBP5, RTN3, GABRG3, TUBA1B, RPL23, PRR11, SLC27A2, RAI14, KLHL22, SLC2A13, SAMD4B, CDK5RAP2, ZFYVE1, SECISBP2L, PHC3, ACSL4, PHF19

Down-regulated or lower (498):
PCSK7, LYN, GFOD1, KCTD11, SLC35E2B, MBOAT7, IPO7, PPP1R8, MDM2, SSH2, RAP1B, YWHAQ, AFF4, HIF1A, YES1, EZH2, MTDH, ST6GAL1, DPY19L4, PHKB, LDLR, NAT10, PTK2, AAGAB, SCAI,
CLTC, MSH3, NETO2, PPP2R1A, PTPN7, CD2AP, UBE4B, TLK1, RAD17, RPL12, SRPK1, QKI, RNF145, ESRRA, FLOT1, TRPM7, HLTF, GNA13, CAMKMT, HSP90AB1, TACC1, MTOR, BRCA2, SLC38A1, HNRNPR,
VCL, SMYD3, LIN9, RNASE3, FPGS, PPM1G, RNF168, SLC25A1, GPATCH4, PTBP3, SUCO, XPO5, CELF1, THRAP3, PLCD1, TMEM131L, GAN, R3HDM1, VWDE, AUP1, TFF1, NACC1, OLA1, HM13, RFX2,
PDE4A, RRAS2, ASL, SF1, CLCN7, KMT2D, ANKFY1, ESYT2, BAZ1B, VPS36, SPTB, PCDH9, SLC39A6, RTN4, PPHLN1, KRT8, MAP1B, NUP160, CBX1, XPO1, EPRS1, MASTL, NCALD, AHCTF1, GORASP2,
SPAST, GLRX3, PEX6, TFR2, SRMS, LRIF1, ANKRD12, G3BP1, RDX, NUCB1, SLC2A3, KIF21A, DTNBP1, HBP1, CD58, RBBP8, EYA3, VASP, MTHFR, ARMC8, AIG1, TBP, TIMM44, SEPTIN11, LRRFIP2,
GNB1, BIRC6, BLTP2, COX5B, NMT1, CTPS1, CAPZB, JAK2, SLC25A33, CCNT2, BTAF1, SLC7A11, NAP1L1, NUP43, SH3D19, PBK, CHD4, NUP107, ERGIC1, RAB5A, YTHDC2, HIRA, LRRC8B, NFATC2IP, TAF15,
CAMTA1, QPCTL, CYP20A1, ANKRD13C, KDM4B, RPS19, PDCD11, FDPS, NAA25, RORA, TOP3A, RCC1, ACIN1, FNIP2, SLC35D4, MCM10, MEIOB, ARID4B, PRDX4, TXNL1, UBR5, RPS5, WDR43, MMS19, GFM1,
RBFOX2, ILRUN, YTHDF2, ABCC5, EEF1B2, UVRAG, RBM15, RSRP1, UBA6, TMEM209, URM1, CYBA, SMARCC1, TMEM181, CHD7, VAPA, PIEZO1, ABCB10, GABRE, GMPS, PPP1R12B, MLLT10, TENT2, SLC25A42, POLA1,
SPTLC2, NUFIP2, AGPS, HSP90AA1, ACTG1, RPS24, SRRM2, WDR26, NCOA2, GBE1, SUZ12, KLHL20, SCARB1, GUSB, CLASP1, PEX14, DIAPH3, CENPO, STK40, CHST11, SINHCAF, RANBP2, NEK1, FAF1, ECPAS,
CYTH1, DNAJC11, NR3C1, HDAC2, KNTC1, STAT5A, GOLGA4, ARL8B, GOLGA2, MTIF2, EIF3M, KTN1, SRGN, CALU, NUP133, STAG2, XRCC5, FRRS1, CCNI, RANBP1, FSCN1, XPR1, TOMM40, SRSF10, NR6A1,
PRRC2C, SELENOO, COA7, DHX30, CLINT1, FBXO11, PTPN2, ROCK2, BLVRB, DDX10, HNRNPF, RABEP2, RPL18, EIF4EBP2, DMXL2, TUBB, SPRED2, CSDE1, XRCC2, MEF2C, ADGRE2, PRKDC, NOLC1, KPNA6, RPS7,
NRDC, TAGLN2, EIF4G1, DIDO1, SMAP2, SPPL3, SNX3, SCFD2, GMDS, POLDIP3, HACD3, BMS1, TRAPPC9, HERC2, PUS7, SSR1, PPIB, INTS6, DNAJC3, TOMM20, TMEM59, RBBP6, CREB3L2, RPL30, NCOA1,
LRP8, CBFA2T3, PDE8A, HERC4, ASCC1, SUGP2, KMT2A, PLCL1, ACOD1, NT5DC3, COPA, TRMT2B, MSI2, FAM13B, CHCHD3, SMPD4, RPL22, SLC11A2, DNAJC6, ADAMTS3, TESK2, TXNRD1, SLC6A6, MDN1, STAT5B,
ADD2, HS2ST1, CDK12, IGF2BP2, RFC2, NAA15, CORO2A, MSH6, CASP8AP2, FGD6, MAP3K20, KPNB1, FNDC3B, PPP4R3A, RABGAP1L, COMT, CENPP, TASOR2, WDHD1, TUBGCP4, ORC5, ITFG1, SETD5, SMOC2, UBC,
PTPRA, YARS1, TYW1, KHDC4, ACACA, TMC6, TCERG1, NR2F6, PTPRC, CSMD1, RAB11FIP1, FLT1, MSN, RPL5, EDEM3, PRKAA1, CRLF3, TTF2, BRCA1, EIF4E, BMPR1A, NALF1, DNAJC7, CCT3, CDC14A,
CUL3, AP2A1, PDIA6, WDR75, PRDX1, RHBDD2, CSPP1, ADCY7, NUDC, SLC25A2, PLOD1, NR2C1, FLNA, ZC3H3, ARID1B, NUP210, KIAA0319L, EML4, CNOT10, PTPRJ, SGMS1, KIAA0586, TBCA, MBTD1, ATP13A3,
SMCHD1, WWP1, KDM4A, MACF1, RCL1, ZNF121, FBXO17, MLXIP, BCL7C, ESRRB, DDHD2, NSD1, GCLM, MON2, DCTN2, EIF5AL1, PPP6R2, OSBPL8, UIMC1, NCOA4, MCFD2, CMTM4, ITGA5, RMND1, TLE5,
RERE, ZMPSTE24, ANKRD11, ATP2A2, USP15, CAPRIN1, GALNT15, MRPL48, ATP2A3, PLIN4, HSPA5, ANKRD27, KDELR1, MED12, PPIL2, HIVEP1, KAT7, PSME4, AATF, KANSL1, ITSN2, SMC3, TMOD3, SRBD1, SLC6A4,
MAP4K4, KYAT1, REV3L, SMARCA2, DSCAM, ZNF106, ADGRV1, EIF4G3, DLGAP3, PARD3B, CLIC4, WAC, PUM1, TNPO2, DAND5, OGT, DCAF6, AKIRIN1, ISYNA1, ZNF638, PHACTR4, ZNF148, WDFY1, MAP7, SLK,
DNAJB6, TMEM127, NPR2, GNPDA1, TFCP2, SELENOF, CARD11, TNPO3, ZNF445, TAPBP, TTC17, TIMP1, IQGAP1, POLR1A, ATXN2, GFPT1, RHEB, CEP57, MYO18A, KLHDC10, ITGB3BP, CASS4, TTC21B
